Gene list: BC-45-VY95_10uM
Species: Homo sapiens
Database: Harmonizome dataset NIBR DRUG-seq U2OS MoA Box Gene Expression Profiles
Description: Dose=10uM, Hydroflumethiazide, Carbonic anhydrase inhibitor targeting CA5B (Novartis, 3647)
Link: https://pubchem.ncbi.nlm.nih.gov/compound/3647
Set type: drug perturbation
Association: gene-drug perturbation associations by differential expression of gene following drug perturbation
Measurement: gene expression by RNA-seq

Increased expression (90):
ATP6V0B C19orf33 UBC CRYAB GUK1 FAU UQCRQ UBA52 TNNI3 RPL28 PFDN5 MYL2 POLR2L RPLP2 ETHE1 TUBA1B CD63 RPS29 RPL18A RPL38 COX6B1 TMSB10 RPS10 KRT18 RPL35A
RPLP1 RPL19 COX8A IFITM3 PHPT1 NDUFA11 RPS27A POLR2G MRPL52 MYL12A RPS27 RPS21 RPL31 TMEM258 NAA38 UQCR11 RPS9 ROMO1 RPS17 MYL12B RPL37A CHURC1-FNTB UQCR10 PTP4A3 TIMP1
NDUFB11 SSR4 TMBIM6 NME1 LSM7 RPL37 PSMB3 GSTP1 RPS11 PSMB1 RPS13 LGALS1 COX14 APOBEC3B PSMB2 LSM2 RPS15 RBX1 SERF2 COXFA4 GSTO1 SH3D19 SLC3A2 SAA2 PSMC3
ECI1 RPL36 COX5B DDTL RPS16 RNF181 MZT2B RPS19 PSME2 NSDHL UFD1 RPL39 ATP5MF TUBA1A NDUFB1

Decreased expression (34):
- NFKBIA (NFKB inhibitor alpha)
- LRRC37B (leucine rich repeat containing 37B)
- PPM1G (protein phosphatase, Mg2+/Mn2+ dependent 1G)
- CALB2 (calbindin 2)
- TARDBP (TAR DNA binding protein)
- MARCKSL1 (MARCKS like 1)
- RBPJ (recombination signal binding protein for immunoglobulin kappa J region)
- PHGDH (phosphoglycerate dehydrogenase)
- UBL4A (ubiquitin like 4A)
- PKM (pyruvate kinase M1/2)
- RXYLT1 (ribitol xylosyltransferase 1)
- ABCF2 (ATP binding cassette subfamily F member 2)
- SPG21 (SPG21 abhydrolase domain containing, maspardin)
- RNPS1 (RNA binding protein with serine rich domain 1)
- HNRNPAB (heterogeneous nuclear ribonucleoprotein A/B)
- PCBP1 (poly(rC) binding protein 1)
- NDN (necdin, MAGE family member)
- PFDN1 (prefoldin subunit 1)
- KDM1A (lysine demethylase 1A)
- VPS72 (vacuolar protein sorting 72 homolog)
- TLN1 (talin 1)
- FSCN1 (fascin actin-bundling protein 1)
- ATG2A (autophagy related 2A)
- RTF1 (RTF1 homolog, Paf1/RNA polymerase II complex component)
- USP5 (ubiquitin specific peptidase 5)
- ATP6AP1 (ATPase H+ transporting accessory protein 1)
- MICU1 (mitochondrial calcium uptake 1)
- NCAPD2 (non-SMC condensin I complex subunit D2)
- TOR1B (torsin family 1 member B)
- DDB1 (damage specific DNA binding protein 1)
- DNAJC5 (DnaJ heat shock protein family (Hsp40) member C5)
- ESYT1 (extended synaptotagmin 1)
- KPNB1 (karyopherin subunit beta 1)
- HDLBP (high density lipoprotein binding protein)
